CPC003 VCAP 24H-ketoprofen-10.0
Homo sapiens, Enrichr library LINCS L1000 Chem Pert

Set type: genes differentially expressed after treatment with a drug or compound
Resource: https://clue.io/

Up-regulated or higher (140):
- KCNK15 (potassium two pore domain channel subfamily K member 15)
- IFT74 (intraflagellar transport 74)
- PRKCI (protein kinase C iota)
- COMMD8 (COMM domain containing 8)
- ZNHIT1 (zinc finger HIT-type containing 1)
- PSG3 (pregnancy specific beta-1-glycoprotein 3)
- TBX10 (T-box transcription factor 10)
- TIMP3 (TIMP metallopeptidase inhibitor 3)
- IKZF1 (IKAROS family zinc finger 1)
- KCNS3 (potassium voltage-gated channel modifier subfamily S member 3)
- OSBPL7 (oxysterol binding protein like 7)
- CDC42EP1 (CDC42 effector protein 1)
- GTPBP8 (GTP binding protein 8)
- INPP5B (inositol polyphosphate-5-phosphatase B)
- PPBP (pro-platelet basic protein)
- ASMTL (acetylserotonin O-methyltransferase like)
- SFRP1 (secreted frizzled related protein 1)
- PPP2R5C (protein phosphatase 2 regulatory subunit B'gamma)
- CYP2C9 (cytochrome P450 family 2 subfamily C member 9)
- LOC100287483
- LAP3 (leucine aminopeptidase 3)
- CLBA1 (clathrin binding box of aftiphilin containing 1)
- CD3G (CD3 gamma subunit of T-cell receptor complex)
- MACF1 (microtubule actin crosslinking factor 1)
- RREB1 (ras responsive element binding protein 1)
- GATA3 (GATA binding protein 3)
- PTPRF (protein tyrosine phosphatase receptor type F)
- ARID4B (AT-rich interaction domain 4B)
- COLGALT2 (collagen beta(1-O)galactosyltransferase 2)
- MPZL1 (myelin protein zero like 1)
- GFUS (GDP-L-fucose synthase)
- PDE4DIP (phosphodiesterase 4D interacting protein)
- LGI2 (leucine rich repeat LGI family member 2)
- TM6SF1 (transmembrane 6 superfamily member 1)
- RPA1 (replication protein A1)
- GNL3L (G protein nucleolar 3 like)
- CAST (calpastatin)
- GABBR2 (gamma-aminobutyric acid type B receptor subunit 2)
- NR4A2 (nuclear receptor subfamily 4 group A member 2)
- IFT122 (intraflagellar transport 122)
- MDN1 (midasin AAA ATPase 1)
- BICD2 (BICD cargo adaptor 2)
- MYO1F (myosin IF)
- CARD8 (caspase recruitment domain family member 8)
- PPP1R14B (protein phosphatase 1 regulatory inhibitor subunit 14B)
- SLC19A4P (solute carrier family 19 member 4, pseudogene)
- TFEB (transcription factor EB)
- KIAA0319L (KIAA0319 like)
- MAP2K3 (mitogen-activated protein kinase kinase 3)
- KHDRBS3 (KH RNA binding domain containing, signal transduction associated 3)
- PPP6R1 (protein phosphatase 6 regulatory subunit 1)
- DBP (D-box binding PAR bZIP transcription factor)
- KERA (keratocan)
- ZPBP (zona pellucida binding protein)
- LGR4 (leucine rich repeat containing G protein-coupled receptor 4)
- RAB11FIP2 (RAB11 family interacting protein 2)
- DOCK9 (dedicator of cytokinesis 9)
- ZNHIT2 (zinc finger HIT-type containing 2)
- IL5RA (interleukin 5 receptor subunit alpha)
- DUSP11 (dual specificity phosphatase 11)
- PPP2R5D (protein phosphatase 2 regulatory subunit B'delta)
- KLHL22 (kelch like family member 22)
- KRT31 (keratin 31)
- PTPN21 (protein tyrosine phosphatase non-receptor type 21)
- PKP3 (plakophilin 3)
- PSMD10 (proteasome 26S subunit, non-ATPase 10)
- WASHC3 (WASH complex subunit 3)
- ATG12 (autophagy related 12)
- RNF167 (ring finger protein 167)
- EPS8 (EGFR pathway substrate 8, signaling adaptor)
- ZRSR2 (zinc finger CCCH-type, RNA binding motif and serine/arginine rich 2)
- TNFRSF11B (TNF receptor superfamily member 11b)
- SERPINA6 (serpin family A member 6)
- INF2 (inverted formin 2)
- PRY (PTPN13 like Y-linked)
- MOG (myelin oligodendrocyte glycoprotein)
- CD4 (CD4 molecule)
- HOMER2 (homer scaffold protein 2)
- P2RY13 (purinergic receptor P2Y13)
- PRR16 (proline rich 16)
- ECPAS (Ecm29 proteasome adaptor and scaffold)
- ATP2C1 (ATPase secretory pathway Ca2+ transporting 1)
- ASB4 (ankyrin repeat and SOCS box containing 4)
- PTCRA (pre T cell antigen receptor alpha)
- UGDH (UDP-glucose 6-dehydrogenase)
- REEP4 (receptor accessory protein 4)
- KDM4A (lysine demethylase 4A)
- ALDOC (aldolase, fructose-bisphosphate C)
- PPFIBP2 (PPFIB scaffold protein 2)
- NRXN2 (neurexin 2)
- POLR1HASP (POLR1H antisense, pseudogene)
- ZNF79 (zinc finger protein 79)
- SMARCC1 (SWI/SNF related BAF chromatin remodeling complex subunit C1)
- GPR137 (G protein-coupled receptor 137)
- TAX1BP1 (Tax1 binding protein 1)
- PTMA (prothymosin alpha)
- NPEPL1 (aminopeptidase like 1)
- STK38 (serine/threonine kinase 38)
- NRIP1 (nuclear receptor interacting protein 1)
- ZBTB3 (zinc finger and BTB domain containing 3)
- ZYX (zyxin)
- NUDT9 (nudix hydrolase 9)
- OR2J3 (olfactory receptor family 2 subfamily J member 3)
- POU4F2 (POU class 4 homeobox 2)
- ZP2 (zona pellucida glycoprotein 2)
- ZNF783 (zinc finger protein 783)
- PRKX (protein kinase cAMP-dependent X-linked catalytic subunit)
- KAT7 (lysine acetyltransferase 7)
- LAMC3 (laminin subunit gamma 3)
- MAMLD1 (mastermind like domain containing 1)
- MCUR1 (mitochondrial calcium uniporter regulator 1)
- WSB1 (WD repeat and SOCS box containing 1)
- NPRL3 (NPR3 like, GATOR1 complex subunit)
- ABCC5 (ATP binding cassette subfamily C member 5)
- TPI1 (triosephosphate isomerase 1)
- CDC16 (cell division cycle 16)
- KIAA0509
- ATN1 (atrophin 1)
- CCR9 (C-C motif chemokine receptor 9)
- TOMM34 (translocase of outer mitochondrial membrane 34)
- DUSP26 (dual specificity phosphatase 26)
- ALDH1L1 (aldehyde dehydrogenase 1 family member L1)
- MVB12B (multivesicular body subunit 12B)
- CAD (carbamoyl-phosphate synthetase 2, aspartate transcarbamylase, and dihydroorotase)
- ZSCAN12 (zinc finger and SCAN domain containing 12)
- AKAP13 (A-kinase anchoring protein 13)
- CDC42EP4 (CDC42 effector protein 4)
- ZNHIT6 (zinc finger HIT-type containing 6)
- ZNF93 (zinc finger protein 93)
- SOS2 (SOS Ras/Rho guanine nucleotide exchange factor 2)
- CDC40 (cell division cycle 40)
- MMP2 (matrix metallopeptidase 2)
- GPAA1 (glycosylphosphatidylinositol anchor attachment 1)
- AASS (aminoadipate-semialdehyde synthase)
- TAPBPL (TAP binding protein like)
- PRPF18 (pre-mRNA processing factor 18)
- PPIA (peptidylprolyl isomerase A)
- PRKCH (protein kinase C eta)
- INO80B (INO80 complex subunit B)
- DNMT1 (DNA methyltransferase 1)

Down-regulated or lower (67):
ABCF3, ABHD2, AFF1, AKR1C1, AMIGO2, ANKRD12, ARHGAP15, ARHGAP35, ATG3, ATP6V0A2, ATP6V1A, BEX4, BMP10, CA12, CACNA1I, CACNB1, CASKIN2, CASP10, CASP2, CCL5, CD47, CD81, CDHR1, CEACAM5, CIB2,
CLN3, COL8A1, CSPG4, CTNNA1, CYP51A1, CYTL1, DHRS2, DMD, DMWD, DNAJC12, DNAJC4, DOK4, DYNC2LI1, EHMT1, EP300, EPOR, ESRRA, ETV6, FAM163A, FBXO38, FNDC11, GNG11, HCG4B, IARS2, IGFBP1,
MMP1, NOP14-AS1, OPCML, PLEKHJ1, PLP2, PLXND1, POLR1G, PUM2, PVRIG, QTMAN, RETREG2, RHEB, SGCB, SLC35F6, SMC4, SPP1, TEX41
